Organism: Mus musculus
Source: Enrichr library RNAseq Automatic GEO Signatures Mouse
Set type: genes differentially expressed between conditions of a GEO RNA-seq study

Up-regulated or higher (250):
Scmh1, Gas2l3, Tmc8, Ephb1, Shroom3, Pygl, Dusp4, Ppfibp2, Smoc2, Sox13, Ptpn9, Tmem132e, Fgf12, Itga1, Mgat4a, Spry4, Nid1, 2900026A02Rik, Mthfd1l, B4galt1, Foxo4, Zfp449, Lrp1, Ssh3, Fign,
Tlr3, Ptprn2, Parva, Pdk1, Runx2, Gprc5c, Setd1b, Pced1b, Mpzl2, Bicc1, Notch1, Arhgef9, Tspoap1, Gpd1l, Ppm1b, Sall3, Clip4, Tubg2, Mcam, Rapgef3, Optn, Gcnt4, Arhgef5, Phldb1, Elovl6,
Lhx1, Agap2, Kirrel2, Iqub, Dcaf8, Asb7, Thy1, Ryr1, Hs3st3b1, Fst, Arhgap26, Msmo1, Rora, Rnf122, Plxdc2, Bmp4, Tcl1, Lrrc20, Arid2, Pkd2l1, Mb21d2, Foxc2, Mmp9, Slc12a5, Acss1,
Col6a4, Stat3, Ankrd63, Helb, Nxph4, Prmt2ip, Nid2, Bmal1, Ocln, Zfp365, Upf3b, Epha1, Stx3, Arhgap9, Dnajc10, Slc38a1, Fmn1, Arhgef15, Dusp6, Rasl11a, Hap1, Gfpt2, Foxl1, Pdzd4, Armcx2,
Pdzd2, Usp44, Etv4, Med14, Pfkp, Hc, Itga6, Snph, Maml3, Kcnj15, Gfra1, Tmc6, Sesn1, Fam111a, Chn2, Pik3cd, Tmem132c, Tril, Sgsm1, Phlda1, Sirpa, Rab4a, Nherf1, Cbln2, Pax7,
Myo18a, Sephs1, Sik1, Clcf1, Dmrt2, Kif3c, Slc43a3, Nrdc, Zfp385c, Pcdh1, Fgd1, B4gat1, Mtus1, Lzts1, Adgrl3, Pmaip1, Usp4, Pald1, Frmd6, Ifnar2, Sphk1, Prkch, Kcnc2, Arhgap33, Fyn,
Pik3ca, Ddr1, Pitpnc1, Zdhhc14, Wfikkn2, Abr, Bicra, Phf3, T, Pip4k2a, Klk13, Adgrl2, Il1r2, Ccdc3, Etv5, Cnr1, Lins1, Tjp2, Fhip2a, Ccdc162, Myo1e, Txnip, Smad6, Rspo2, Ptpn13,
F2rl1, Dpysl2, Elfn1, Zfp618, Cdh4, Egr2, Unc45b, Prickle1, Dgkk, Helz, Vsx1, Ahdc1, Epha2, Ccnd2, Fev, Lonp2, Cbx7, Osbpl3, Id4, Amot, Camsap3, Col18a1, Gucy2c, Tspan8, Barhl2,
Dact2, Erbb3, F2r, Ccdc141, Sgk3, Plvap, Arhgap31, Map7d3, Plxnb2, Zfp462, Fmnl3, Fgd5, Ptprn, Spred3, Arhgef10l, Sort1, Scamp5, Ldlr, Bcl6b, Cdh3, Sez6, Parp9, Kat2b, Jdp2, Slc66a2,
Cyp4f16, Cers4, Eomes, Stk24, Dlx3, Col13a1, Ccsap, Il17rd, Aplp1, Slc16a13, Esrp1, Fer1l6, Mical1, Cd93, Nefm, Plb1, Farp1, Fblim1, Plekho2, Dcaf12, Spry1, Prkar2a, Ret, Gripap1, Plcb2

Down-regulated or lower (250):
1700013H16Rik, 3110053B16Rik, 6820408C15Rik, Adcy1, Adgra3, Adgrb1, Adgrb2, Adss1, Akt1, Ankrd13b, Anks6, Ano1, Anpep, Apeh, Arf2, Arhgef26, Dok1, Asap3, Atg9b, Atp10a, Atp12a, Baz1a, Bcl11b, Bnip3, Ca8,
Cables1, Cables2, Cacna2d3, Camk4, Cbx1, Cc2d2b, Ccne2, Ccng1, Ccno, Cd55, Cdh22, Cdh24, Cdk6, Cfl2, Chmp2b, Chrdl2, Ckap4, Cldn6, Clip1, Clptm1l, Cnksr2, Cnpy1, Cntfr, Cpne2, Cpsf2,
Cptp, Crabp1, Crybg3, Cyrib, Dchs1, Dll3, Dlx1, Dmrtb1, Dnmt3b, Doc2a, Donson, Dpy19l2, Dusp2, E2f2, Ebf4, Eef2k, Efcab14, Ell2, Emilin3, Ephb4, Esx1, Evpl, Fam167a, Fam177a2, Fam78a,
Fgf13, Fibcd1, Fkbp9, Frmpd3, Gal, Galnt12, Gata2, Gatc, Gdf11, Gfer, Gli2, Gm12715, Gm15097, Gm15107, Gm15128, Gm20518, GM42688, Gm8668, Gna11, Gnai1, Gpr162, Grb10, Grin1, Grin2d, Hapln4,
Haus2, Hcfc2, Hck, Hcn2, Hcn3, Il6ra, Inka2, Ints15, Jph1, Kcnq4, Kctd15, Kit, Klhl13, Klrg2, Lacc1, Lhx6, Lhx8, Lingo1, Tbx1, Lmo1, Lonrf3, Lrch2, Lrrc14, Luzp4, Map3k9,
Ebf3, Mbnl3, Mex3d, Mfsd12, Morc4, Mrc2, Mroh2a, Mrps2, Mta1, Mzt1, Nlgn2, Nobox, Npnt, Nppc, Nrcam, Nrip3, Nt5dc2, Obscn, Ogfrl1, Olfm2, Ophn1, Osbp2, Otop1, Ott, Otud6a,
Otx1, Ovol1, Pabpc4, Paip1, Paip2b, Panx1, Pasd1, Pgam5, Pgm3, Phf24, Phlda3, Phospho1, Pigs, Pim2, Pkp1, Plch2, Plk5, Pnmt, Rbp4, Pou4f1, Ppp1r1b, Ppp1r36, Ppp4r4, Prps1, Ptdss1,
Pth1r, Ptp4a3, Pvalb, Pygo1, R3hdm4, Rab28, Radx, Rap1gap, Rasef, Rcn2, Rfx2, Rnf19b, Rps6ka6, Runx3, Scube2, Sdc1, Sdf2l1, Sec14l2, Sema4f, Sema6b, Septin5, Serpine2, Sh2b2, Slc16a10, Slc17a7,
Slc25a33, Slc25a37, Slc27a2, Slc29a4, Slc6a2, Sms, Sms-ps, Snx16, Sord, Spag4, St8sia5, Stard7, Steap2, Stk32c, Stra8, Stradb, Stx11, Suclg2, Tas1r3, Tbkbp1, Tcea3, Tex261, Tlcd4, Tle7, Tmem128,
Tmem150a, Tmem151b, Tmem43, Tmem9, Tom1l1, Trim17, Trp53i11, Trpc1, Ttc7, Tuba4a, Ube2e1, Vegfb, Vezf1, Vhl, Vrk2, Whrn, Wnt9a, Xylb, Ydjc, Zbtb12, Zcchc3, Zdhhc18, Zfp385a, Zfp39, Zfp672

Gene set: Id4 Dictate State Spermatogonia GSE93772 1.1
Study: GSE93772
